Organism: Homo sapiens
Source: Harmonizome dataset LINCS L1000 CMAP Chemical Perturbation Consensus Signatures
Set type: small molecule perturbation
Association: gene-small molecule associations by differential expression of gene following small molecule perturbation
Measurement: gene expression by L1000 assay

Increased expression (2):
- CREB1 (cAMP responsive element binding protein 1)
- SIRT3 (sirtuin 3)

Decreased expression (2):
E2F2, IKZF1

Gene list: tcv-cys
